Organism: Homo sapiens
Source: Harmonizome dataset CM4AI KOLF21J CRISPRi Gene Perturbation Atlas
Set type: gene perturbation
Association: gene-gene perturbation associations by differential expression of gene A following perturbation of gene B
Measurement: gene expression by RNA-seq

Increased expression (197):
CACNG3 PKD2L1 CD274 HSPB6 LEF1 COXFA4L2 TMEM235 OLAH CLIP4 CYP2F1 BMX CD177 KCNJ2 DSG3 PRAP1 C1orf146 ANXA1 FGR ZNF835 NOTCH2NLB NT5C1B KASH5 ASB9 RNF227 CNKSR2
CIMAP1B BLK SPACA7 TBX15 UNC13C MAGEA4 TMEM225B CAMP GNLY DUXB SLC26A9 MS4A4A PAX9 PAX7 PAX5 AIPL1 TAS2R19 SHE ZNF343 CD69 UMODL1 PRLH PNMA6F SPEGNB UBE2U
TRIM74 GYPB LRRC8C-DT SSTR5 XCL1 SIGLEC9 UCN CREB3L3 SMIM43 OOSP1 LRRC71 HNF1B CNTN6 TUBA4B TAF1L UGT2B7 OR51M1 TSPAN1 OTOS MYL10 SPMIP10 RSPH4A C3AR1 FAM135B GJD4
C1QL4 PIGZ SLC22A16 SLC22A15 RAET1E HHEX PRB2 TUBA3E POLR2J2 H2AC19 OR51B5 LIX1 PMIS2 IL6 ATP5PD ERVW-1 SPIC UFSP1 CD53 SERINC4 TROAP PCYT2 LRRIQ3 CDHR5 CYSLTR1
SPANXC LAMB4 HCRT RAD51AP2 F10 HAMP FNDC8 FBXO39 HGFAC CCDC7 TBXA2R DRD2 ALOXE3 SLC36A3 SEZ6L GOLGA8M BTG4 PLA2G2C NOTCH4 PRSS38 SIGLEC11 ITGB2 ITGB7 UTS2R HK3
KLK7 EGR2 KIAA1210 PATE4 KCNN4 FEZF2 MYL2 C5AR2 ADGRF5 USP17L7 FGF17 GPBAR1 ITPKB PTCRA MMP12 CYP3A43 RP1 TDO2 GPAT2 ZXDA TBC1D26 FZD1 KRT17 TSPAN31 PRSS55
MAGEB17 CARD9 PRSS54 TRIM41 OPCML DENND2D CFAP73 TEX11 DHX38 NT5C3A AOC3 RHPN1 RICTOR ZNF317 AKR1C2 OR52N2 TMEM31 NSA2 NHSL2 VAT1 PHLDB3 ANKZF1 UBR7 EIPR1 CHD1
ICA1 MAP2K1 LDOC1 PEDS1 TTC1 MMP19 LIPT2-AS1 CITED4 C2orf92 RPL35A SMAD6 NAT9 DDX1 RBPJ COG5 GRK4 PRMT2IP TDRD5 PI4KA RFX1 ZNF302 RIMS3

Decreased expression (92):
- MIXL1 (Mix paired-like homeobox)
- CA3 (carbonic anhydrase 3)
- TYMP (thymidine phosphorylase)
- ECSIT (ECSIT signaling integrator)
- ACP4 (acid phosphatase 4)
- PTX3 (pentraxin 3)
- TPTE2 (transmembrane phosphoinositide 3-phosphatase and tensin homolog 2)
- FSCN3 (fascin actin-bundling protein 3)
- SPDYE16 (speedy/RINGO cell cycle regulator family member E16)
- FAM53A (family with sequence similarity 53 member A)
- CHRNA9 (cholinergic receptor nicotinic alpha 9 subunit)
- ESRRA (estrogen related receptor alpha)
- DENND1A (DENN domain containing 1A)
- RAB3IL1 (RAB3A interacting protein like 1)
- ZNF470 (zinc finger protein 470)
- SMARCA5 (SNF2 related chromatin remodeling ATPase 5)
- TRIM38 (tripartite motif containing 38)
- IMPA1 (inositol monophosphatase 1)
- ACTL8 (actin like 8)
- C17orf114 (chromosome 17 open reading frame 114)
- LEP (leptin)
- CAPS (calcyphosine)
- FOXJ1 (forkhead box J1)
- MEIKIN (meiotic kinetochore factor)
- C1orf202 (chromosome 1 open reading frame 202)
- EIF2S3B (eukaryotic translation initiation factor 2 subunit gamma B)
- TOMM20L (translocase of outer mitochondrial membrane 20 like)
- ABCG5 (ATP binding cassette subfamily G member 5)
- RAG2 (recombination activating 2)
- SLC2A7 (solute carrier family 2 member 7)
- ADAD2 (adenosine deaminase domain containing 2)
- SLC45A2 (solute carrier family 45 member 2)
- GRXCR2 (glutaredoxin and cysteine rich domain containing 2)
- CASP4 (caspase 4)
- EGFL6 (EGF like domain multiple 6)
- B4GAT1-DT (B4GAT1 divergent transcript)
- ANKRD42-DT (ANKRD42 divergent transcript)
- CD80 (CD80 molecule)
- DAPL1 (death associated protein like 1)
- EFCAB5 (EF-hand calcium binding domain 5)
- GPATCH2L (G-patch domain containing 2 like)
- HSD17B1 (hydroxysteroid 17-beta dehydrogenase 1)
- MAB21L1 (mab-21 like 1)
- SLC31A2 (solute carrier family 31 member 2)
- PENK (proenkephalin)
- C19orf84 (chromosome 19 open reading frame 84)
- TEX19 (testis expressed 19)
- RIN1 (Ras and Rab interactor 1)
- ZNF534 (zinc finger protein 534)
- ADAM12 (ADAM metallopeptidase domain 12)
- H4C3 (H4 clustered histone 3)
- TJP2 (tight junction protein 2)
- PANX2 (pannexin 2)
- CCDC149 (coiled-coil domain containing 149)
- MCCC2 (methylcrotonyl-CoA carboxylase subunit 2)
- CBLC (Cbl proto-oncogene C)
- NPY (neuropeptide Y)
- TMEM52 (transmembrane protein 52)
- ZWINT (ZW10 interacting kinetochore protein)
- NANOGP8 (Nanog homeobox retrogene P8)
- SIGLEC10 (sialic acid binding Ig like lectin 10)
- XG (Xg glycoprotein (Xg blood group))
- PRADC1 (protease associated domain containing 1)
- CD47 (CD47 molecule)
- NFE2L3 (NFE2 like bZIP transcription factor 3)
- JUP (junction plakoglobin)
- PELI1 (pellino E3 ubiquitin protein ligase 1)
- ERRFI1 (ERBB receptor feedback inhibitor 1)
- TMPO (thymopoietin)
- H2AC16 (H2A clustered histone 16)
- ASNS (asparagine synthetase (glutamine-hydrolyzing))
- NCR1 (natural cytotoxicity triggering receptor 1)
- COX10 (cytochrome c oxidase assembly factor heme A:farnesyltransferase COX10)
- FAM217B (family with sequence similarity 217 member B)
- SAFB2 (scaffold attachment factor B2)
- HNRNPA3 (heterogeneous nuclear ribonucleoprotein A3)
- OSER1 (oxidative stress responsive serine rich 1)
- EFNA3 (ephrin A3)
- ELF4 (E74 like ETS transcription factor 4)
- MINAR1 (membrane integral NOTCH2 associated receptor 1)
- SLC2A8 (solute carrier family 2 member 8)
- PLCD4 (phospholipase C delta 4)
- DPEP1 (dipeptidase 1)
- CMC1 (C-X9-C motif containing 1)
- ZBTB20 (zinc finger and BTB domain containing 20)
- SYBU (syntabulin)
- SLC25A46 (solute carrier family 25 member 46)
- ATP6V1G2 (ATPase H+ transporting V1 subunit G2)
- ADH5 (alcohol dehydrogenase 5 (class III), chi polypeptide)
- SWAP70 (switching B cell complex subunit SWAP70)
- SH3GLB1 (SH3 domain containing GRB2 like, endophilin B1)
- TAS2R20 (taste 2 receptor member 20)

Gene list: MAGI1
membrane associated guanylate kinase, WW and PDZ domain containing 1. The protein encoded by this gene is a member of the membrane-associated guanylate kinase homologue (MAGUK) family. MAGUK proteins participate in the assembly of multiprotein complexes on the inner surface of the plasma membrane at regions of cell-cell contact. The product of this gene may play a role as scaffolding protein at cell-cell junctions. Alternatively spliced transcript variants encoding different isoforms have been identified. [provided by RefSeq, Jul 2008] (NCBI Entrez Gene Database, 9223)
